Organism: Homo sapiens
Source: Enrichr library Proteomics Drug Atlas 2023
Set type: proteins whose abundance changes after treatment with a compound
Resource: https://www.nature.com/articles/s41587-022-01539-0

Up-regulated or higher (146):
- ACTBL2 (actin beta like 2)
- AEN (apoptosis enhancing nuclease)
- AKT1S1 (AKT1 substrate 1)
- ANKRD10 (ankyrin repeat domain 10)
- ATP5PB (ATP synthase peripheral stalk-membrane subunit b)
- B2M (beta-2-microglobulin)
- B3GALNT1 (beta-1,3-N-acetylgalactosaminyltransferase 1 (Globoside blood group))
- BCAS2 (BCAS2 pre-mRNA processing factor)
- BCL2L13 (BCL2 like 13)
- BLOC1S1 (biogenesis of lysosomal organelles complex 1 subunit 1)
- BLOC1S4 (biogenesis of lysosomal organelles complex 1 subunit 4)
- BSDC1 (BSD domain containing 1)
- BTG3 (BTG anti-proliferation factor 3)
- BUD31 (BUD31 spliceosome associated protein)
- CDC42 (cell division cycle 42)
- CDKN3 (cyclin dependent kinase inhibitor 3)
- CEP68 (centrosomal protein 68)
- COPRS (coordinator of PRMT5 and differentiation stimulator)
- COX5A (cytochrome c oxidase subunit 5A)
- COX7A2 (cytochrome c oxidase subunit 7A2)
- CRCP (CGRP receptor component)
- CTTN (cortactin)
- CWC15 (CWC15 spliceosome associated protein)
- CYBRD1 (cytochrome b reductase 1)
- DDX1 (DEAD-box helicase 1)
- DNAJA1 (DnaJ heat shock protein family (Hsp40) member A1)
- DOHH (deoxyhypusine hydroxylase)
- DYNLL1 (dynein light chain LC8-type 1)
- EIF5A (eukaryotic translation initiation factor 5A)
- ENC1 (ectodermal-neural cortex 1)
- ESAM (endothelial cell adhesion molecule)
- EZR (ezrin)
- FBRS (fibrosin)
- FKBP1A (FKBP prolyl isomerase 1A)
- FLNA (filamin A)
- FLYWCH2 (FLYWCH family member 2)
- FMNL1 (formin like 1)
- FSCN1 (fascin actin-bundling protein 1)
- GALNT11 (polypeptide N-acetylgalactosaminyltransferase 11)
- GAPDH (glyceraldehyde-3-phosphate dehydrogenase)
- GATC (glutamyl-tRNA amidotransferase subunit C)
- GATD1 (glutamine amidotransferase class 1 domain containing 1)
- GEMIN2 (gem nuclear organelle associated protein 2)
- GIGYF2 (GRB10 interacting GYF protein 2)
- GMCL1 (germ cell-less 1, spermatogenesis associated)
- H2AZ1 (H2A.Z variant histone 1)
- HINFP (histone H4 transcription factor)
- HMGB2 (high mobility group box 2)
- HSP90AA1 (heat shock protein 90 alpha family class A member 1)
- HSPA8 (heat shock protein family A (Hsp70) member 8)
- HSPB1 (heat shock protein family B (small) member 1)
- HSPG2 (heparan sulfate proteoglycan 2)
- IRX4 (iroquois homeobox 4)
- ITGA1 (integrin subunit alpha 1)
- JPT1 (Jupiter microtubule associated homolog 1)
- KDM2B (lysine demethylase 2B)
- KLHL23 (kelch like family member 23)
- KLK6 (kallikrein related peptidase 6)
- LASP1 (LIM and SH3 protein 1)
- LBR (lamin B receptor)
- LGALSL (galectin like)
- LNX2 (ligand of numb-protein X 2)
- LRFN4 (leucine rich repeat and fibronectin type III domain containing 4)
- LSM5 (LSM5 homolog, U6 small nuclear RNA and mRNA degradation associated)
- MAD1L1 (mitotic arrest deficient 1 like 1)
- MAPDA (N6-Methyl-AMP deaminase)
- MBP (myelin basic protein)
- ME1 (malic enzyme 1)
- MED16 (mediator complex subunit 16)
- MIEN1 (migration and invasion enhancer 1)
- MIIP (migration and invasion inhibitory protein)
- MRC2 (mannose receptor C-type 2)
- MYH9 (myosin heavy chain 9)
- MYL3 (myosin light chain 3)
- NAP1L4 (nucleosome assembly protein 1 like 4)
- NFKBIE (NFKB inhibitor epsilon)
- NKTR (natural killer cell triggering receptor)
- NME2 (NME/NM23 nucleoside diphosphate kinase 2)
- NUP62 (nucleoporin 62)
- PA2G4 (proliferation-associated 2G4)
- PEX19 (peroxisomal biogenesis factor 19)
- PFN1 (profilin 1)
- PICK1 (protein interacting with PRKCA 1)
- PKM (pyruvate kinase M1/2)
- POLR2I (RNA polymerase II subunit I)
- PPHLN1 (periphilin 1)
- PRKAB2 (protein kinase AMP-activated non-catalytic subunit beta 2)
- PROSER2 (proline and serine rich 2)
- PRX (periaxin)
- PSMB10 (proteasome 20S subunit beta 10)
- PTAR1 (protein prenyltransferase alpha subunit repeat containing 1)
- PTMA (prothymosin alpha)
- RAB10 (RAB10, member RAS oncogene family)
- RAB35 (RAB35, member RAS oncogene family)
- RBAK (RB associated KRAB zinc finger)
- RBX1 (ring-box 1)
- RCN2 (reticulocalbin 2)
- RNASEH2C (ribonuclease H2 subunit C)
- RNF166 (ring finger protein 166)
- RNF8 (ring finger protein 8)
- RPL10A (ribosomal protein L10a)
- RPL13A (ribosomal protein L13a)
- RPL14 (ribosomal protein L14)
- RPL18A (ribosomal protein L18a)
- RPL26 (ribosomal protein L26)
- RPL31 (ribosomal protein L31)
- RPL7L1 (ribosomal protein L7 like 1)
- RPS16 (ribosomal protein S16)
- RPS17 (ribosomal protein S17)
- RPS23 (ribosomal protein S23)
- RYK (receptor like tyrosine kinase)
- SCAF4 (SR-related CTD associated factor 4)
- SEPTIN5 (septin 5)
- SFI1 (SFI1 centrin binding protein)
- SKA3 (spindle and kinetochore associated complex subunit 3)
- SKIL (SKI like proto-oncogene)
- SLC16A3 (solute carrier family 16 member 3)
- SLC19A2 (solute carrier family 19 member 2)
- SNAPIN (SNAP associated protein)
- SNU13 (small nuclear ribonucleoprotein 13)
- SPC24 (SPC24 component of NDC80 kinetochore complex)
- SS18L1 (SS18L1 subunit of BAF chromatin remodeling complex)
- SUMO1 (small ubiquitin like modifier 1)
- SUMO2 (small ubiquitin like modifier 2)
- SYNCRIP (synaptotagmin binding cytoplasmic RNA interacting protein)
- TBL1XR1 (TBL1X/Y related 1)
- TEN1 (TEN1 subunit of CST complex)
- TIAM2 (TIAM Rac1 associated GEF 2)
- TJP3 (tight junction protein 3)
- TMEM135 (transmembrane protein 135)
- TPM3 (tropomyosin 3)
- TPM4 (tropomyosin 4)
- TRAPPC6B (trafficking protein particle complex subunit 6B)
- TRIB3 (tribbles pseudokinase 3)
- TRIM28 (tripartite motif containing 28)
- TSC22D1 (TSC22 domain family member 1)
- TTLL4 (tubulin tyrosine ligase like 4)
- TYW2 (tRNA wybutosine-synthesizing protein 2)
- UBE2B (ubiquitin conjugating enzyme E2 B)
- UBE2G2 (ubiquitin conjugating enzyme E2 G2)
- USP33 (ubiquitin specific peptidase 33)
- VMP1 (vacuole membrane protein 1)
- YWHAG (tyrosine 3-monooxygenase/tryptophan 5-monooxygenase activation protein gamma)
- ZNF584 (zinc finger protein 584)
- ZNRF1 (zinc and ring finger 1)
- ZSCAN5A (zinc finger and SCAN domain containing 5A)

Down-regulated or lower (145):
ABHD2, ANKRD18B, ARHGEF40, ATP6V0C, AZGP1, B4GALNT1, BAK1, CABLES1, CARD8, CCDC158, CCDC167, CCND3, CD47, CENPT, CES2, CMC4, COL1A2, CPLANE1, CRAMP1, CRPPA, CRYM, CXXC5, CYP4V2, DGAT1, DNAH1,
DSCAML1, DYNLT3, ELK1, ELK4, EPDR1, EPHB3, EPHX4, ETV5, F2R, FANCF, FAT2, FGFR4, FICD, FLNA, FTL, FURIN, GANC, GCH1, GNPTG, GRAMD4, GSKIP, HBA1, HERPUD1, HM13, HYKK,
IER3IP1, IFITM3, IGF1R, KALRN, KDELR1, KIF21B, KLF5, KLHL2, KLHL29, L1CAM, LCP1, LRP1, LYSMD2, LYST, MAGEA2, MATR3, MERTK, MEST, MIMS2, MNX1, MREG, MYRF, MYT1, N4BP3, NADK,
NAP1L1, NDUFA11, NEU3, NMRK1, NOMO1, NR4A2, NRXN3, OPA3, PAH, PARL, PCSK5, PCSK6, PDE2A, PDE7A, PDE9A, PHF1, PIP, PLEKHB1, PTPRB, PTPRS, PTPRU, QSOX1, RAB19, RAB36, RAD51D,
RCAN1, REV3L, RMDN2, SAT2, SAXO6, SDHAF4, SGCE, SLC1A1, SLC22A5, SLC26A6, SLC35B1, SLC35C1, SLC38A12, SLC39A8, SLC67A1, SPAG17, SYNE1, TAF1A, TCOF1, TCP11L1, TDRD9, TFPT, TGFBR1, TIMP3, TLCD3A,
TM7SF2, TMEM160, TMEM161B, TMEM219, TMEM222, TMEM38B, TMEM94, TP53, TRHDE, TSPAN9, TSPYL4, VMA21, WARS2, WIPI1, WWOX, ZDHHC2, ZFAT, ZNF611, ZNF76, ZNF845

Gene set: Migalastat
